Cell-essential genes in NH-12
Homo sapiens, BioGRID ORCS

Genes with a Scaled Bayesian Factor (BF) greater than 0 were identified as fitness genes (hits) for this cell line in this CRISPR screen. The modified BAGEL analysis computed gene-level BFs by the sgRNAs by averaging them instead of summing them. A 5% FDR threshold was used.

Cells: NH-12 (Neuroblastoma Cell Line)
Setup: Timecourse, 14 Days
Phenotype: cell proliferation
Library: Human CRISPR Library v.1.1 (CRISPRn, knockout, Cas9)
Format: Pool, negative selection
Genes scored: 17995
Analysis: BAGEL
Hit criterion: Score.1 (Bayes Factor) > 0.0
Study: Behan FM (2019), PMID 30971826

Hits (1405):
YRDC, YBX1, YARS1, WDR33, USP17L5, UBL5, TUBGCP4, TINF2, TICRR, THOC2, TERF1, TBC1D3F, SRP54, SRBD1, SNRPG, SNRPF, SNRPE, SNRPD3, SMC4, SF3B5, SF3B6, RPS7, RPS3, RPS28, RPS23,
RPS21, RPS20, RPS19, RPS18, RPS15, RPS14, RPS12, RPLP1, RPL8, RPL5, RPL37A, RPL36, RPL34, RPL32, RPL31, RPL30, RPL3, RPL27A, RPL26, RPL24, RPL23A, RPL23, RPL21, RPL19, RPL18A,
RPL17, RPL15, RPL13, RGPD6, RBMX, RAN, PSMD11, PSMB6, PSMA6, PRELID1, PPM1D, PPIL1, POLR2F, POLR2B, PLK4, PLGLB2, PHB2, PAK1IP1, ORC6, OGT, NOP58, NOP56, NOP16, SNU13, MYCN,
MT1E, MAD2L1, LDB1, LCE1E, KIF23, H2BC15, H2BC7, HEATR1, GTSE1, GINS1, FAM86B1, ESPL1, EIF4A3, EIF3F, DNAJC9, DHDDS, DDX56, CTDP1, CPSF3, CHMP4B, CENPA, CDC7, CDC27, SPOUT1, BIRC5,
AURKB, ANAPC10, EIF6, LYRM4, TSR2, SPDL1, LSM7, ATP2A2, BCL2L2-PABPN1, CDK1, UBE2I, CKAP5, XAB2, SNRPA1, HNRNPL, PLK1, NCAPH2, DARS1, ATP6V0C, DYNLRB1, RPS11, POLD1, TOP3A, RRM1, ABCB7,
MED11, RPS5, TOP2A, FDX2, DYNC1I2, PSMA3, RPL7, PSMC2, CSE1L, RPS4X, LUC7L3, USP39, CSNK1A1, SRSF7, RANGAP1, RACK1, PGAM4, CCNK, PUF60, NAA50, RPA3, POLR2A, CDC20, ATP6V1A, LSM2,
IGBP1, GRWD1, POLR2K, HSPA9, PMF1, PHB1, RCC1, NDUFC2-KCTD14, POLA2, PRAMEF6, PRPF38A, PPIL2, WDR43, RPL11, EPRS1, LSM5, POLR2C, DHX37, MFAP1, LSG1, RAD51C, DTL, SMU1, ACTR10, ELL,
SPC25, ABCE1, PRPF19, MTBP, GTF2B, SF3A3, RPAP1, GPN2, TOP1, CCNL1, ERH, VEZF1, ERCC3, DONSON, PSMB4, NDE1, GTF2E2, HMGCS1, KIF11, TACC3, NEDD8, RBBP4, DKC1, MAT2A, EXOSC9,
SARS1, RINT1, PKMYT1, RPL22, ALYREF, CCND1, RPLP2, SF1, MCM2, ZBTB35, ELOB, CCNA2, XRCC6, INCENP, SF3B3, PRPF38B, NIFK, CENPM, DHX9, TTC27, MYBBP1A, TRA2B, EEF1A1, NPIPA5, POP5,
ISL1, NCAPG2, CDK11A, H2AC14, RPS8, COPB2, POLR2E, BCLAF1, COPS2, ALG2, ARFRP1, CDC5L, CMPK1, EIF1, H2BC3, CENPE, EAPP, MCM5, MAK16, RPL36A, PMF1-BGLAP, SNW1, HJURP, RBX1, GAK,
ELP4, UBE2D3, SNRPD1, MARS1, PHF5A, VCP, EEF2, SNRNP40, RPF2, EIF3B, ZNHIT2, IGF1R, LARS1, LAS1L, NIP7, LTO1, NSL1, SRSF3, PTPN11, PRPF31, RUVBL2, COPB1, CARS1, RPA2, PSMD3,
CHEK1, CDC45, TUBGCP3, LDHA, PSMD2, RPL6, C19orf53, PSMC3, SART3, PSMB5, PSMB3, RPP21, LSM4, FAU, INTS6, CENPK, DUT, AAMP, SUPT5H, GTPBP4, EIF3D, ATR, RPS15A, BYSL, CDC123,
POLR1H, ACIN1, MED20, GARS1, MED6, INTS11, POLR2H, RRS1, KANSL2, NRDE2, TRMT112, TSLIG1, PSMA1, TUBA1B, MEPCE, GINS2, EXOSC3, USP7, MED4, CWC22, UBA52, MDM2, RRM2, CCT3, RNF113A,
MDN1, CLP1, WDHD1, SAE1, NEDD1, CSTF3, EIF2B4, RSL1D1, SSU72, EIF3A, ATP6V0D1, NUP93, TAF1, SEC61A1, SYS1, WDR75, XRN1, DTYMK, LSM3, NUDC, EIF2B2, NUP155, EIF3I, TCP1, DBR1,
COPS5, NCAPG, TPX2, WEE1, DDX47, RPA1, DHX16, POLR3A, CRNKL1, RFC5, ELAC2, TONSL, SMG6, NUCLEOLIN, ATP6V1C1, RABL2A, PCBP1, PSMA2, SNUPN, RPS16, POLD2, CHMP2A, IMP3, RPL18, POLR2I,
ZNF830, POLR1F, TUT1, RPS9, PSMC6, EIF2B3, COPA, MCM6, HAUS7, ANKLE2, SDAD1, DPH3, SBDS, UTP6, QARS1, POLR2D, SUPT16H, ARIH1, DDX54, ARL2, ATP6V1B2, MIS12, MYBL2, NSF, PSMB2,
AKIRIN2, SNRPD2, SDE2, UPF2, WSB2, RPS24, RHOQ, KRTAP4-11, KNTC1, ACO2, RPL10A, ARF4, EIF2B5, RBM17, USE1, MCM4, NCAPD3, UFD1, PHAX, EIF4G1, NOL9, CEP192, CDC23, AARS1, PNN,
MCM3AP, NSA2, PRC1, U2SURP, U2AF2, POLR3B, PSMC1, PAFAH1B1, NONO, NUS1, ECD, DDX21, MDM4, ELP6, H3C13, SRP19, TRAPPC8, AFG3L2, NPM1, MED31, SUPT6H, NRF1, BMS1, NLE1, SSRP1,
H2BC9, TSG101, IFITM3, CENPC, FNTA, ETFRF1, CENPW, DDX49, MAD2L1BP, MED14, CLSPN, UPF1, RABGGTB, DDX18, CDC16, RPS13, RRP9, RBM25, TUBB, XRN2, NARS1, COX17, PRPF8, RPL4, POLR2L,
POLE2, H2BC4, UBTF, POLR2M, GNL2, UBA2, PIK3CA, ELP1, HSPE1, CDIN1, SNRPB, IPO13, PSMA7, RTF2, DHX15, SMC2, UTP11, GPKOW, NAT10, RPSA, SAP18, HCFC1, MED22, SNAPC1, TXNL4A,
HMGCR, NUDT21, DDX10, CAPZB, ALG1L1P, PRIM1, WDR36, HAUS1, RPL14, RPL35, NOL6, PSMD1, DGCR8, NVL, DCTN2, SF3A1, RBBP6, LCE1F, BRIX1, RPL13A, MASTL, PPIL4, CPSF2, YY1, FTSJ3,
SDHC, BUD23, DYNC1H1, HYPK, NKAP, ZBTB11, PSMD14, NUP88, SNRNP27, RPL7L1, THOC3, RFC4, TTC1, RPS27A, ORC1, HNRNPK, UQCRFS1, MFN2, ATP5F1A, CNOT3, RACGAP1, LIAS, LSM11, PAM16, H2AC16,
ACTR1A, HAUS5, BRF2, GABPA, POLR2G, MAX, COPS8, EFTUD2, MRPS21, TRAPPC2, MT1A, FNTB, CENPN, PDCD7, CLEC18C, CTNNBL1, CCT8, PPP1R12A, ELP5, CDC73, SRSF2, PRPF4, CIT, PWP2, HAUS3,
TARDBP, USPL1, GNL3, MRPL34, TRAPPC1, INTS9, NOTCH2NLA, RPS2, DDX20, DCTN3, NOP14, TFAP2B, TUBE1, ANAPC4, SACM1L, PPP4C, RPF1, SF3B2, FBXW11, MPHOSPH10, FARSB, CHERP, PISD, USP37, ICE1,
MT1B, ANLN, GTF2A2, CHMP7, USP5, ELOC, RAMAC, RIOK2, SRSF11, TIMM10, INTS8, ZWILCH, SNRNP70, CIAO3, CLTC, YAE1, ELP3, INTS15, ILF3, CENPF, RHEB, EXOSC6, RPL35A, TRIM49D1, WDR12,
MCRS1, MCM7, RUVBL1, WDR1, KAT8, RFC3, DCLRE1B, CENPI, NAA20, INTS13, MT1H, PSMD12, VCX2, CHAF1B, TBL3, ZPR1, SRSF1, IPO11, ISCU, PRMT5, GTF3C2, DAD1, KRTAP5-10, TUBA1C, RPS6,
RPL37, KRTAP5-6, XRCC5, TRAPPC3, SPCS3, RPAIN, RBBP8, POLR1C, PPAN, UBE2C, MZT1, NOB1, CRCP, SMARCB1, NOL12, IRS2, CDC6, DHFR2, CFAP298, BNIP1, VPS28, VTI1B, CENPL, ATP6V1D, POLD3,
RPP38, KPNB1, RAP1B, MSI2, ALG10, NDUFB9, ARHGAP11A, TUBGCP6, WDR18, NDUFB3, CCT7, TOPBP1, 729574, COPZ1, URB1, SAP30BP, GSPT1, PRPF3, GUK1, NAPA, AP1S2, NAPG, NFYC, UTP20, EXOSC8,
RCL1, KRTAP9-4, EIF4A1, GABPB1, AHCTF1, SLC35B1, KIN, BRF1, PPIA, TSR1, FBXO5, EIF3C, TANGO6, STIL, MED18, EIF3J, XRCC3, DCTN5, LIN9, SRRM1, PSMD13, EIF5A, MCM10, TMEM183A, EIF2S3,
PMPCB, GINS4, ZCCHC9, ABT1, MED27, ANAPC1, FIP1L1, GBF1, UXT, ETF1, RBM39, NXT1, CRCT1, GNL3L, UTP15, SFPQ, PFDN2, MMS22L, POT1, SMC3, KIF14, KIF18A, SLU7, INTS12, TPR,
RPL27, PSMA5, TUBG1, STX18, ZNF335, DSCR4, GTF2E1, NUP85, PRELID3B, NCBP1, WDR25, PLRG1, PRPF40A, PSMD6, SF3A2, NHP2, ESS2, DDB1, TIMELESS, FCGR1BP, CIAO2B, TARS1, DCP2, EIF3M, TP53RK,
NOL11, BRD1, ISCA1, RIOK1, DDX46, PSMA4, U2AF1, SCFD1, RPLP0, TMA16, HNRNPC, PSMD4, RRP1, NAA38, DBF4, CDT1, GRB2, CUL3, VPS25, VHL, LIN52, TUBGCP2, KIF20A, PDCD11, PSMB7,
PRPF6, NOL10, EIF2S1, EIF4G2, CDC26, NUP133, NOL7, DNTTIP2, AQR, FCF1, MED9, BUB3, RAE1, NMD3, SMARCE1, EEF1B2, NCBP2, ZIC2, VRK1, EXOSC4, SIN3A, POP1, NOC2L, KRR1, ABRAXAS1,
ECT2, CTCF, TCOF1, RNGTT, ALG11, ANAPC5, LTV1, DIMT1, YJU2, ZMAT2, PSMG4, SSX2, UBR5, NUTF2, UBR4, RBM14, ZNG1C, UBA1, CDAN1, H2AC15, SLC25A38, TEDC1, SENP6, ACTL6A, UTP25,
KAT5, VOPP1, PES1, ATRIP, SKA2, SLBP, MRTO4, TMA7, MT1HL1, KCMF1, PSMB1, GGTLC2, SMC1A, ERCC2, EIF3G, CTAG1B, GATA3, DEXI, DMAP1, TLK2, CENPT, MCM3, WAPL, CENPO, FECH,
ATP6V1H, RBM19, POP7, AK6, EXOSC2, ALG1, TXN, POLR1B, MED17, SON, RSL24D1, NPLOC4, DHX33, BUB1B, MTREX, NR2C2AP, SMG5, MICOS10, SLC7A6OS, PSPC1, IMP4, NUBP1, NUFIP1, TRAPPC5, RBMXL1,
SGO1, PPWD1, FARSA, ATP6V0B, PNO1, SYMPK, PPP1CB, DPAGT1, NELFA, EIF2S2, DDX27, PHOX2A, HMGA1, DDX51, PRP4K, UBB, WDR70, NDUFC2, KRTAP21-1, SMG1, PABPC1, TIMM44, IL9R, ACTR8, GPN1,
NOPCHAP1, GMPS, NDUFB7, MTOR, TAF1B, GLRX3, PPM1E, ZNF207, CEND1, EFL1, ATP5MG, TBCD, RBM42, EWSR1, PCF11, BUB1, GPN3, MVK, RPL28, DHX36, AFG2B, METTL16, KRTAP9-6, GRPEL1, WARS1,
ARPC3, MRPL35, MED30, KAT7, CCT5, RAC1, CNOT7, NPAT, TIPIN, LIMS4, ZC3H8, RPS29, MOB4, CCT6A, INTS7, SRPRA, URI1, SNAPC4, PSG11, OIP5, NDC80, NAA10, MEIS1, SMS, SEH1L,
MED26, CCNB1, NUP214, RPL26L1, BTBD7, ZNF574, DDOST, INTS10, UQCRH, FAM32A, SKA1, PTMS, EBNA1BP2, MATR3, POLE, MIS18BP1, SPCS2, TUBGCP5, VARS1, H2AJ, RPS10, ACTR2, FBXW7, SUDS3, BANP,
TPI1, OSGEP, SMG7, VEZT, TTK, RAB43, GLRX5, INTS4, NFE2L3, RFC2, ZNF236, TRAPPC11, SPRTN, SKA3, ZNG1A, GTF3C5, ANAPC11, RFC1, RBMX2, RNPC3, INTS2, RPE, YKT6, RTTN, NAA30,
BCL2, CDC42, THAP5, CSTF1, DDX41, COX7C, SF3B4, SUZ12, SPDYE1, RPL12, LCE1A, RDM1, CMTR1, HSCB, PELP1, DDX24, FAM25A, ALG14, ZBTB17, COX7B, BCAS2, HIRA, PRPF39, GEMIN5, HTATSF1,
NDUFB10, RPS19BP1, PSMC5, RMP64, DPF2, EIF5, WDR3, POLR1E, GOLGA6A, RAB1B, CCT2, H3-3B, NUP160, BAP1, CHMP6, WDR55, PCM1, CIRSR, EGR2, HDAC2, PPP4R2, RPL7A, RPL38, KRTAP4-8, KRTAP10-9,
H2BC11, TIMCC, ARCN1, AK4, PRPF18, WDR5, RPAP3, ZNF492, IPO9, KRT81, HLA-A, NUF2, INO80, PSG5, UTP18, CDCA8, KATNB1, DEFB103B, EXOSC5, NBAS, CTU1, INO80B, RRP15, POMP, PWP1,
MUC20, RPP40, GCSH, UTP4, ST3GAL1, NUP205, IPO7, HAUS6, MRPS18A, KRTAP4-7, BOP1, TAF5, PRR13, CENPU, PA2G4, OSBP, CPSF1, H2AC18, MRPL43, BCCIP, RSPH10B2, BDP1, CLNS1A, EXTL3, HAUS4,
PGAP6, YTHDC1, IARS1, CACTIN, KRTAP5-11, GEMIN4, CDC40, UPK3BL1, ZEB2, NUP50, ATP5MGL, PDPK1, TRNT1, CINP, USP10, RPP14, PSMC4, RASA4B, CNOT9, TTF2, CRIPTO, HAUS8, NDUFA13, CDK7, MED28,
SASS6, PREB, SCG5, LETM1, CTR9, EXOSC10, XCL1, FDPS, DROSHA, NOP9, EXOSC7, MRPL37, KRTAP4-2, DCTN6, WDR82, TRIM49, BANF1, PCNA, RASA4, RABGGTA, NUDT4, POLR1A, DHPS, H2BC13, DHX38,
THAP1, SMC6, ZNF212, RNMT, GEMIN8, PRKRA, MED1, EIF3E, SBNO1, TAF2, CRKL, MRPL17, PTTG1, TRRAP, LIMS3, ATP1A1, DNAJC8, ATXN10, RTEL1, SRFBP1, UBE2M, H3C15, PPP1R8, SLC25A5, CA5A,
XAGE3, POP4, ELP2, POLR3H, NISCH, KRTAP5-1, EAF1, MRPL50, DSN1, TEKT4, BIRC2, INTS1, RUMY4, ATP6V1E1, MARS2, GTF2H2C, MYL12A, SPAG11B, TSEN2, DDX11, ZNHIT6, FSAF1, EXOC3, HNRNPH1, JTB,
CENPQ, DYRK1A, DNAJA3, NDUFAB1, CLEC18B, DHRSX, IGLON5, TNPO3, EIF4E, ZNF407, GMPPB, LIN54, PAPOLA, TCERG1, VCF2, HNRNPCL1, TEX10, ILF2, RARS1, KTI12, FXN, H2AC12, OTUD5, ATF4, SSX4,
NOM1, KARS1, USP36, CCNH, CDC37, KRTAP5-8, ZNF705D, VCY, UBAP2L, NCAPD2, PSMD7, EIF3CL, FAM168A, NUP62, SNAPC3, NUP98, ANAPC2, PRMT1, LMNA, CDK12, POLA1, H2BC6, NDUFB1, CCDC59, MRPL46,
SMC5, SSB, CCT4, DNAJC17, CEP350, UBQLN4, CCDC86, SNAPC2, HMGB3, NFS1, SRCAP, CD3D, HUWE1, LONP1, NUP43, PRAC1, RAET1G, MYSM1, KRT86, MRPL11, GTF2IRD2B, PARL, ATP6V1F, POTEJ, EIF4B,
SRRT, DENR, LCE2D, AK2, SUCLA2, PRDM10, RAD1, GTF2H1, NCAPH, PAF1, ERCC6L, SMNDC1, GOT2, HARS1, THOC5, BAK1, AURKA, PRKCE, POLR3F, SEM1, ARHGAP11B, ORC4, GTF3A, KANSL1, COX6A1,
STAG2, GCOM1, STRADB, MRPS10, NDUFB4, BUD31, CIAPIN1, SEC61G, TMX2, INTS14, GINS3, TBCA, EIF5AL1, ZWINT, VPS35, PGGT1B, TDG, UROD, KRTAP5-3, RTF1, ODF1, UQCRQ, H2AC17, TMEM92, NUP107,
EIF3K, GPATCH2, MED19, EIF1AX, TYRO3, CTC1, GGTLC1, RPAP2, LSM6, NDUFA8, CPSF4, PPM1G, CHAF1A, PPP2R3C, CMC1, GAR1, GEMIN7, SAR1A, MED12, AKR1B15, THG1L, H2BC8, ISG20L2, INSL5, SETD1A,
KRTAP10-4, TRIP13, KIF4A, MTRF1L, RAD51D, HAUS2, COQ2, NAIP, CHCHD4, SDHB, UBA6, SAP130, LPAR1, DNAAF10, RBM22, SRP72, PDRG1, COX6B1, MED8, PCID2, OPA1, NGDN, TOMM40, MSTO1, BCL2L1,
AFG2A, CELSR2, ACTG1, MTAP, PPA1
